Organism: Homo sapiens
Source: Enrichr library LINCS L1000 Chem Pert
Set type: genes differentially expressed after treatment with a drug or compound
Resource: https://clue.io/

Up-regulated or higher (128):
- AAGAB (alpha and gamma adaptin binding protein)
- ABCB8 (ATP binding cassette subfamily B member 8)
- ACTB (actin beta)
- AEN (apoptosis enhancing nuclease)
- AFF1 (ALF transcription elongation factor 1)
- AGER (advanced glycosylation end-product specific receptor)
- AJAP1 (adherens junctions associated protein 1)
- ALG12 (ALG12 alpha-1,6-mannosyltransferase)
- AMOT (angiomotin)
- AMPD1 (adenosine monophosphate deaminase 1)
- AMPD2 (adenosine monophosphate deaminase 2)
- APBA1 (amyloid beta precursor protein binding family A member 1)
- APOC1 (apolipoprotein C1)
- APPBP2 (amyloid beta precursor protein binding protein 2)
- ARHGAP25 (Rho GTPase activating protein 25)
- ARHGAP35 (Rho GTPase activating protein 35)
- ARID3B (AT-rich interaction domain 3B)
- ARIH1 (ariadne RBR E3 ubiquitin protein ligase 1)
- ASB8 (ankyrin repeat and SOCS box containing 8)
- ATP13A1 (ATPase 13A1)
- BAIAP2 (BAR/IMD domain containing adaptor protein 2)
- BAP1 (BRCA1 associated deubiquitinase 1)
- BFSP2 (beaded filament structural protein 2)
- BMP10 (bone morphogenetic protein 10)
- C1orf35 (chromosome 1 open reading frame 35)
- C1orf54 (chromosome 1 open reading frame 54)
- C6orf62 (chromosome 6 open reading frame 62)
- CACNA1D (calcium voltage-gated channel subunit alpha1 D)
- CALCOCO1 (calcium binding and coiled-coil domain 1)
- CALM3 (calmodulin 3)
- CCKBR (cholecystokinin B receptor)
- CCT6A (chaperonin containing TCP1 subunit 6A)
- CDC14A (cell division cycle 14A)
- CDKL5 (cyclin dependent kinase like 5)
- CENPC (centromere protein C)
- CEP135 (centrosomal protein 135)
- CETN1 (centrin 1)
- CGREF1 (cell growth regulator with EF-hand domain 1)
- CH25H (cholesterol 25-hydroxylase)
- CHD5 (chromodomain helicase DNA binding protein 5)
- CLDN15 (claudin 15)
- CNDP2 (carnosine dipeptidase 2)
- CNTLN (centlein)
- CNTNAP2 (contactin associated protein 2)
- COL11A2 (collagen type XI alpha 2 chain)
- CRISP3 (cysteine rich secretory protein 3)
- CRYZ (crystallin zeta)
- CYLD (CYLD lysine 63 deubiquitinase)
- CYP2D6 (cytochrome P450 family 2 subfamily D member 6 (gene/pseudogene))
- CYP51A1 (cytochrome P450 family 51 subfamily A member 1)
- DAXX (death domain associated protein)
- DENND1C (DENN domain containing 1C)
- DENR (density regulated re-initiation and release factor)
- DICER1 (dicer 1, ribonuclease III)
- DIO3 (iodothyronine deiodinase 3)
- DMWD (DM1 locus, WD repeat containing)
- DNAJC6 (DnaJ heat shock protein family (Hsp40) member C6)
- DPYSL3 (dihydropyrimidinase like 3)
- DTL (denticleless E3 ubiquitin protein ligase adapter)
- DTNA (dystrobrevin alpha)
- DYNC1LI2 (dynein cytoplasmic 1 light intermediate chain 2)
- DYRK2 (dual specificity tyrosine phosphorylation regulated kinase 2)
- EFCAB11 (EF-hand calcium binding domain 11)
- EIF1AX (eukaryotic translation initiation factor 1A X-linked)
- EIF4G3 (eukaryotic translation initiation factor 4 gamma 3)
- EML3 (EMAP like 3)
- EPAS1 (endothelial PAS domain protein 1)
- EPOR (erythropoietin receptor)
- ETV2 (ETS variant transcription factor 2)
- FADS2 (fatty acid desaturase 2)
- FERMT2 (FERM domain containing kindlin 2)
- FMO5 (flavin containing dimethylaniline monoxygenase 5)
- FNDC11 (fibronectin type III domain containing 11)
- FOXN1 (forkhead box N1)
- GGPS1 (geranylgeranyl diphosphate synthase 1)
- GINS2 (GINS complex subunit 2)
- GREM1 (gremlin 1, DAN family BMP antagonist)
- GREM2 (gremlin 2, DAN family BMP antagonist)
- GRID2 (glutamate ionotropic receptor delta type subunit 2)
- GRM4 (glutamate metabotropic receptor 4)
- GTF2F1 (general transcription factor IIF subunit 1)
- HAVCR1 (hepatitis A virus cellular receptor 1)
- HCG4B (HLA complex group 4B)
- HOXA2 (homeobox A2)
- HSP90B1 (heat shock protein 90 beta family member 1)
- HSPH1 (heat shock protein family H (Hsp110) member 1)
- IDUA (alpha-L-iduronidase)
- IQGAP1 (IQ motif containing GTPase activating protein 1)
- JPT2 (Jupiter microtubule associated homolog 2)
- KLHL21 (kelch like family member 21)
- LDB3 (LIM domain binding 3)
- LINC03124 (long independently transcribed non-coding RNA 3124)
- LMO4 (LIM domain only 4)
- LOXL1 (lysyl oxidase like 1)
- LSM14A (LSM14A mRNA processing body assembly factor)
- MAB21L2 (mab-21 like 2)
- MAPKBP1 (mitogen-activated protein kinase binding protein 1)
- MELK (maternal embryonic leucine zipper kinase)
- MVB12B (multivesicular body subunit 12B)
- MYL9 (myosin light chain 9)
- NFIB (nuclear factor I B)
- NPRL3 (NPR3 like, GATOR1 complex subunit)
- NPY (neuropeptide Y)
- NREP (neuronal regeneration related protein)
- NRSN2 (neurensin 2)
- NRTN (neurturin)
- PAGR1 (PAXIP1 associated glutamate rich protein 1)
- PHGDH (phosphoglycerate dehydrogenase)
- PIGF (phosphatidylinositol glycan anchor biosynthesis class F)
- PKP3 (plakophilin 3)
- POLD4 (DNA polymerase delta 4, accessory subunit)
- POLG2 (DNA polymerase gamma 2, accessory subunit)
- PPARG (peroxisome proliferator activated receptor gamma)
- PTGDR (prostaglandin D2 receptor)
- RASA1 (RAS p21 protein activator 1)
- RASL10A (RAS like family 10 member A)
- RITA1 (RBPJ interacting and tubulin associated 1)
- RPN1 (ribophorin I)
- SCYL3 (SCY1 like pseudokinase 3)
- SLC14A2 (solute carrier family 14 member 2)
- SOX11 (SRY-box transcription factor 11)
- STAT5B (signal transducer and activator of transcription 5B)
- STIMATE (STIM activating enhancer)
- SYNGR3 (synaptogyrin 3)
- TOP2A (DNA topoisomerase II alpha)
- ZNF586 (zinc finger protein 586)
- ZNF589 (zinc finger protein 589)
- ZW10 (zw10 kinetochore protein)

Down-regulated or lower (140):
ABCD1, ABHD5, ACAA2, ACOT9, ACTB, ADAM22, ADGRE3, ADM, AGK, AGTR1, AMD1, APBA2, ARF1, ARFIP1, ARID5B, ARL1, ARNT, ASGR2, ASPH, ASTN1, ATP2A3, ATP2B2, ATP2C1, ATP5MJ, ATP6V1D,
ATXN1, BRCA2, BZW1, CABIN1, CACNA1A, CAPN2, CASP3, CCPG1, CD320, CD3E, CDC25C, CDC6, CDCP1, CETN3, CHMP6, CHRNA4, CIB2, CLIC4, CMA1, CNOT4, COASY, COBLL1, CPE, CTTN, CYB561D2,
CYLD, DCAF6, DCTN1, DGKA, DKC1, DOCK9, DOK1, DOT1L, DPP6, DPT, DSN1, EHD1, EIF1, EIF4EBP1, EPS8L2, ERP44, FAP, FBN1, FBP2, FCGR2C, FGF2, FGFR2, FHL1, FKBP4, FLI1,
FLJ13224, FOLH1, FOLR1, FTCD, FXYD7, FZD1, GABRG2, GABRQ, GAPVD1, GART, GFER, GFRA3, GJB5, GNA11, GPATCH1, GRIA3, GRM2, GTF2E2, GUF1, H2AC4, H2AC6, HDGFL3, HINFP, HLA-DRA, HMGCS1,
HPCA, HRH3, HS6ST1, ITGB4, JADE2, KATNA1, LCN2, LDLRAP1, MAPK13, MBNL2, MRPL19, MRPS2, NIPSNAP1, NR2E3, NRG1, NUP160, NUP210, NUP93, PAK4, PLS1, PRKACA, PSMG1, PVR, RFX5, SHLD2,
SKP1, SLC45A2, SMNDC1, STK38, TENT4A, TIMM9, TMEM242, TRIB1, TSLIG2, UBE3C, ZMIZ1, ZMYM2, ZNF10, ZNF839, ZP2

Gene list: CPC011 VCAP 24H-geldanamycin-10.0
